Set: Capmatinib_SW 1088
Species: Homo sapiens
Database: Harmonizome dataset Tahoe Therapeutics Tahoe 100M Perturbation Atlas
Description: Capmatinib perturbation in SW 1088 cell line (Tahoe Therapeutics)
Set type: drug perturbation
Association: gene-drug perturbation associations by differential expression of gene following drug perturbation
Measurement: gene expression by RNA-seq

Increased expression (100):
IGFBP3, TIMP3, IGF2, HLA-B, ERRFI1, PDLIM5, KYNU, SND1, TGFBI, RPS8, INTS6, EGFR, TTC3, RPL37A, AKAP9, SEC24A, MAP4, GOLGB1, EHBP1, BPTF, SAMD4A, RPS19, KAZN, RPS29, NRXN3,
STC2, ARB2A, RPL31, CALD1, ANKRD17, CYLD, NKD1, TENT2, RNF216, GMDS, RBBP6, PGM3, CANX, COPB1, FBXW7, HDAC9, PPIB, SLC2A1, DLGAP4, UBAP2, ATF4, SRSF11, PDIA6, RTN3, ENO2,
YWHAB, RPL36, P4HB, RPL7A, RPL19, DSTN, HOOK3, ANKRD11, SEL1L, RABGEF1, CEP95, ZSWIM6, NDRG1, PATJ, RPS17, ANKHD1, COL5A1, NFE2L1, VMP1, USO1, CUX1, FTL, ARID5B, POLR2A, EPB41,
TOMM7, COX6C, RPS25, HSP90AB1, ENO1, RACK1, AAK1, RBFOX2, SMG6, BRWD1, HIP1, SKAP2, RPS27A, RPL35A, SFTPA2, ABTB2, FLNA, RPL26, RPL5, SOX5, YEATS2, OXSR1, PRELID2, RAB8B, MAN1A2

Decreased expression (100):
MT2A COL6A3 GAPDH SERPINE1 ELL2 FN1 SPARC TMSB10 COL6A1 PRSS23 PSD3 COL1A1 MT1X MAP1B PTMA HMGA2 STC1 COL1A2 EFNA5 CD44 ITGA3 MAP4K4 CYP1B1 F3 LOC112694756
ITGA5 COL6A2 PHLDA1 CCNI LOXL2 PDIA3 TENT5A HMGB1 NUCKS1 SDC4 RRBP1 ESYT2 ANO6 P4HA1 LOX NAV1 AKAP12 BSG TRIO TMSB4X CD109 DKK3 CALM2 LIMS1 MARCHF6
TM4SF1 CAVIN1 COPA TRA2A TOP2A IGFBP7 CLEC1B EIF3D NAMPT ITGB1 LGALS1 PDPK1 CD99 KMT2E LMAN1 ARF1 VIM CDH13 TUBB RPL28 ZNF292 RIGI FMNL2 ITGA2 TNNC1
SLC8A1 TPX2 TAGLN2 HIPK2 HDAC8 TFPI2 SYNJ2 AFAP1 SOD2 VEGFA GLIS3 GNAI3 RPLP1 TIMP1 BNIP3L DDX50 RLF FTH1 B2M LDHA TUBA1B FYN PRRC1 CDK6 H3-3B
